Organism: Mus musculus
Source: Enrichr library Gene Perturbations from GEO
Set type: genes differentially expressed after knockdown, knockout, mutation or overexpression of the named gene
Resource: http://www.ncbi.nlm.nih.gov/geo/

Up-regulated or higher (333):
Medag, Dusp1, Clstn1, Rfc4, Prrx1, Sec61a1, Ca5b, Serpine2, Spp1, Idh3g, Col6a3, Cthrc1, Dap, Ckb, Sema3c, Pmp22, Il1rn, Eno1b, Mt2, Unc5c, Nrn1, Emp3, Ugdh, Hsd17b10, Rhoj,
Mgp, Twist2, G6pc3, Dynlrb1, Plagl1, Fhl1, Pttg1ip, Prelp, Gstp1, H2ac15, Lgals3bp, Il13ra1, Selp, Ufd1, Gpnmb, H19, Psmb5, Cops6, Scarna17, Glrx, Trabd2b, Aebp1, Wdr83os, Psmb2, Sgk1,
Sqor, Rplp1, Hspb2, Atp6ap1, Slc25a39, Phlda3, Scand1, Tmem254, Spcs3, Get1, Tcf19, Park7, Edil3, Efhd2, Gas2, Rnasek, Layn, Slc29a1, Ndufc2, Rbm3, Itm2a, Taf10, Xist, Pqbp1, Fndc3a,
Ergic3, Krt19, Ccn5, Naaa, Ecm1, Phb2, Lrrc32, Imp3, Mrps21, Snrpb2, Laptm4a, Sncg, Ncs1, Il4ra, Tnfrsf23, Cd59a, Igfbp4, Tbx15, Igfbp5, Ift20, Ociad1, Reep5, Masp1, Il1rl1, Gm5424,
H3c14, Tmsb10, Plod1, Hspb6, Slc35f6, Raet1a, G6pdx, Uqcc2, Babam1, Klhdc8a, Timp1, S100a4, Etfb, Atp6v0d1, Ccdc80, Mdh2, Snrpd3, Ly6e, Tuba8, Cox5b, Cav1, Tmem53, Akr1a1, Col10a1, Ifitm3,
Pcolce, Ttc9, Ppbp, Aldh2, H3c11, Crtap, Plpp3, Copz1, Cd9, BC031181, Mfap2, Zmpste24, Cript, STRA13, Cops7a, Eif2s3x, Lurap1l, Trir, Csnk2b, Snord49b, Nqo1, Mest, Stmn2, Egr1, Kpna2,
Snord57, Olfml2b, Rhoc, Penk, Efemp2, Ndufs7, H3c8, Psenen, Dad1, Igf2, Sri, Cdk1, Aif1l, Ahr, Erg28, Gmppa, Sh3bgrl3, Ogn, Ephx1, Dhrs9, Serpinf1, Yif1b, Mt1, Psmd6, Efna5,
Bscl2, Osr1, Psmb4, Emc2, Nt5e, U90926, Cd248, Copz2, Serinc3, Tubb4b, Olfml3, Crabp1, Lgals3, Tspan31, Arl2, Loxl1, Rnf181, Crlf1, Smim14, Slit2, Rny3, Gsta4, H4c4, Uqcrc1, Mustn1,
Tnfrsf1a, Fxyd5, Idh1, Gm6682, Slco2a1, Aqp1, Ptgs1, Fdx2, Otub1, Lxn, Ddx6, Kdelr3, Snora52, Ifitm2, Hadh, Enpp1, Anxa8, Lhx9, Prg4, Acaa2, Gja1, Coch, Ly6c1, Comt, Mir675,
Sdc4, Naxe, Cd82, H3c3, Sdc2, Atp5mc1, Drg1, Dbi, Dcaf7, Aaas, H4c9, Chst11, Dhrs1, Tmem45a, Ssbp2, Prrx2, Cdk2ap1, Cops8, Trappc1, Ppp2ca, H4c14, Elob, Perp, Aqp5, Tbx5,
Mapk13, Cst3, Tubg1, Nop10, H4c6, Cavin3, Alg3, Wdr82, Cdh13, Chp1, Aig1, Sar1b, Pdia4, Pde6d, Ctsd, Vps28, Lix1l, Dnlz, Slc50a1, Crabp2, Slc35a4, Ndufb6, Gjb2, Thoc3, Aurkb,
Lman1, Npnt, Hoxd13, Rps14, Angptl2, Rrm2, S100a1, Cdc42ep2, Arpin, Pgrmc1, Gpc3, H4c1, H3f3b, Ccl2, Mif, Rcan1, Mme, Scamp3, Cldn25, Cyb5r3, Bmp4, Actr10, Cope, Ly6a, Ndufb11,
Vps25, Emc10, Flrt2, Banf1, Nfe2l2, Itga2, Cd24a, Ap2m1, Angptl7, Nfix, Krtcap2, Tmem160, Gm6402, Cox8a, Osmr, Cuta, AI837181, Higd2a, Tmem176b, Msln, Ywhah, Pold2, Ubl5, Tmem223, Adm,
Tgfbi, Tmx2, Cd34, Selenow, Cmc2, Lipg, Eef1a1, Tmem50b

Down-regulated or lower (267):
Abcc1, Acot7, Acta1, Acta2, Actb, Actg1, Actg2, Actn4, Adam19, Adam9, Adamts10, Adcyap1r1, ADSS, Aff4, Ahnak, AI503316, Akap12, Aldh18a1, Ank, Ankrd1, Antxr1, Anxa1, Anxa6, Arf4, Arhgap10,
Arl1, Asap1, Atp6-ps, Axl, AY036118, B2m, Bex3, Bgn, Bmp1, C1qtnf3, Cald1, Calm1, Calu, Canx, Capn2, Cat, Ccn2, Ccn4, Ccng1, Cd109, Cd44, Cdc42, Cdh10, Cdh11, Cdh2,
Cep170, Cnn2, Col1a1, Col1a2, Col8a1, Coro1c, Cpa6, Crim1, Csde1, Csnk2a1, Ctnnd1, Cxcl12, Dbn1, Ddx3y, Decr1, Degs1, Dpysl2, Dpysl3, Dst, Dusp5, Dync1h1, Dync1li1, Ehd2, Eif2s3y, Eif4b,
Eif5, Epha2, Esyt1, F3, Farp1, Fasn, Fat1, Fblim1, Fbln2, Fbln5, Fermt2, Fhl2, Fkbp10, Flna, Flnb, Flnc, Fn1, Fscn1, Ftl1, Furin, Gapdh, Gas6, Gas7, Gask1b, Rgs16,
Glud1, Gm10481, Gnas, Gns, Gpc4, Gpr149, Grb10, Gsto1, H6pd, Has2, Hbegf, Hipk2, Hmga1, Hmox1, Hnrnpu, Hoxc8, Hsp90aa1, Hsp90b1, Hspa8, Hspd1, Igf1r, Igfbp7, Inhba, Ipo7, Iqgap1,
Itga5, Itgav, Itgb1, Itgb5, Itpripl2, Lamb1, Lce1h, Lima1, Lox, Loxl2, Lpp, Lrp1, Lrrc8c, Malat1, Man2a1, Map1b, Map3k7cl, Map4k5, Mat2a, Mbnl2, Mcam, Mdm2, Meg3, Meis2, Mical2,
Miip, Mir692-1, Mmd, Mmp2, Mprip, Msn, Msrb3, mt-Co2, Mtmr10, Myh10, Myh9, Myl9, Naf1, Nckap1, Nectin3, Nedd4, Nes, Ngf, Nid1, Npm1, Npy1r, Nuak1, Nucks1, Otud4, P4ha3,
Pabpc1, Papola, Pdia3, Pdlim1, Pdpn, Peak1, Pgd, Phldb2, Picalm, Piezo1, Pla2g4a, Plekhb2, Plod2, Plp2, Pls3, Plxna1, Postn, Ppme1, Ppp2r1a, Prdx2, Prep, Prss23, Ptgs2, Pvr, Rap1b,
Raph1, Rars1, Rasa1, Rc3h2, Ripk2, Rn7sk, Rnpep, Rock2, Rpl24, Rpl28, Rpl38, Rpl39, Rpl4, Rpl5, Rps11, Rps19, Rps6, S100a11, S100a6, Scarf2, Sema3a, Septin2, Serinc2, Serpine1, Sh3glb1,
Sim2, Slc44a2, Smoc1, Smurf2, Snora61, Snord104, Soat1, Sparc, Spsb1, Srrm2, Syncrip, Tagln, Tbc1d1, Tead1, Tes, Tfpi, Thbs1, Timm21, Tinagl1, Tll1, Tmem63b, Tmsb4x, Tnfrsf1b, Tnks2, Tnpo1,
Tns3, Tomm20, Tpm4, Ubc, Ube4b, Uty, Vcam1, Vcl, Vim, Wdr46, Wnk1, Wnt5a, Wwc2, Ybx3, Ywhab, Zcrb1, Zfp462

Gene set: Pdpn KO mouse GSE62081 sample 2592
Study: GSE62081
